Organism: Homo sapiens
Source: Enrichr library LINCS L1000 Chem Pert
Set type: genes differentially expressed after treatment with a drug or compound
Resource: https://clue.io/

Up-regulated or higher (39):
- AKR1B10 (aldo-keto reductase family 1 member B10)
- ANP32E (acidic nuclear phosphoprotein 32 family member E)
- ANXA1 (annexin A1)
- ARL4C (ARF like GTPase 4C)
- BHLHE40 (basic helix-loop-helix family member e40)
- CCND2 (cyclin D2)
- CD44 (CD44 molecule (IN blood group))
- CDKN1B (cyclin dependent kinase inhibitor 1B)
- CELF2 (CUGBP Elav-like family member 2)
- DAPK1 (death associated protein kinase 1)
- DEPTOR (DEP domain containing MTOR interacting protein)
- DPP4 (dipeptidyl peptidase 4)
- GAS1 (growth arrest specific 1)
- GAS6 (growth arrest specific 6)
- GATM (glycine amidinotransferase)
- GPX3 (glutathione peroxidase 3)
- GSTA1 (glutathione S-transferase alpha 1)
- HERPUD1 (homocysteine inducible ER protein with ubiquitin like domain 1)
- HLA-DPA1 (major histocompatibility complex, class II, DP alpha 1)
- HMOX1 (heme oxygenase 1)
- HOXD1 (homeobox D1)
- IGF1R (insulin like growth factor 1 receptor)
- IGL (immunoglobulin lambda locus)
- IGLL3P (immunoglobulin lambda like polypeptide 3, pseudogene)
- INSIG1 (insulin induced gene 1)
- LGR4 (leucine rich repeat containing G protein-coupled receptor 4)
- MDK (midkine)
- RNASE1 (ribonuclease A family member 1, pancreatic)
- SCGB1D2 (secretoglobin family 1D member 2)
- SDC1 (syndecan 1)
- SIK1 (salt inducible kinase 1)
- SMC1A (structural maintenance of chromosomes 1A)
- SRPX (sushi repeat containing protein X-linked)
- TFPI2 (tissue factor pathway inhibitor 2)
- TGFBI (transforming growth factor beta induced)
- TRBC1 (T cell receptor beta constant 1)
- USP9X (ubiquitin specific peptidase 9 X-linked)
- WASHC4 (WASH complex subunit 4)
- ZIC1 (Zic family zinc finger 1)

Down-regulated or lower (29):
- S100A9 (S100 calcium binding protein A9)
- CXCL13 (C-X-C motif chemokine ligand 13)
- YWHAE (tyrosine 3-monooxygenase/tryptophan 5-monooxygenase activation protein epsilon)
- EIF5A (eukaryotic translation initiation factor 5A)
- CCNE2 (cyclin E2)
- GSTM3 (glutathione S-transferase mu 3)
- RPL38 (ribosomal protein L38)
- DNAJA3 (DnaJ heat shock protein family (Hsp40) member A3)
- JUN (Jun proto-oncogene, AP-1 transcription factor subunit)
- RPS11 (ribosomal protein S11)
- RPL27A (ribosomal protein L27a)
- CHI3L2 (chitinase 3 like 2)
- CDC25A (cell division cycle 25A)
- PTGS2 (prostaglandin-endoperoxide synthase 2)
- KRT23 (keratin 23)
- CDK5R1 (cyclin dependent kinase 5 regulatory subunit 1)
- RAD51C (RAD51 paralog C)
- HOXA10 (homeobox A10)
- NT5DC2 (5'-nucleotidase domain containing 2)
- FOLR1 (folate receptor alpha)
- GUCY1A1 (guanylate cyclase 1 soluble subunit alpha 1)
- RARRES1 (retinoic acid receptor responder 1)
- TGFB1 (transforming growth factor beta 1)
- DNAJC12 (DnaJ heat shock protein family (Hsp40) member C12)
- SNRPE (small nuclear ribonucleoprotein polypeptide E)
- SLC5A6 (solute carrier family 5 member 6)
- CCDC86 (coiled-coil domain containing 86)
- TPM4 (tropomyosin 4)
- TFRC (transferrin receptor)

Set: LJP006 MDAMB231 3H-OSI-027-10
